# DOXORUBICIN

Organism: Homo sapiens
Source: PTMsigDB
Category: sites that change under a treatment, curated by PhosphoSitePlus

Proteins with sites that go up (7):
- TRIM28 (tripartite motif containing 28): S824 up; PMID 17942393, 20424263, 22491012
- TP53 (tumor protein p53): S15 up; S20 up; S37 up; S392 up; S6 up; S9 up; T55 up; PMID 15489221, 15471885, 18032786, 15782130, 17371838, 18765533 and 7 more
- CHEK2 (checkpoint kinase 2): T68 up; T26 up; S28 up; S33 up; S35 up; PMID 15489221, 20798688, 20160490, 19882354, 22669845, 12493754 and 1 more
- H2AX (H2A.X variant histone): S139 up
- CHEK1 (checkpoint kinase 1): S317 up; S345 up; PMID 15489221, 26675349, 20932473, 27303922
- ATM (ATM serine/threonine kinase): S1981 up; PMID 15489221, 16205633, 15226436, 19882354, 20424263
- MAPKAPK2 (MAPK activated protein kinase 2): T334 up; PMID 17292828, 20932473, 22128155
